Set: CPC011 VCAP 24H-dexchlorpheniramine maleate-10.0
Species: Homo sapiens
Database: Enrichr library LINCS L1000 Chem Pert
Set type: genes differentially expressed after treatment with a drug or compound
Resource: https://clue.io/

Up-regulated or higher (13):
- NCK1 (NCK adaptor protein 1)
- TGFB2 (transforming growth factor beta 2)
- PARM1 (prostate androgen-regulated mucin-like protein 1)
- PROS1 (protein S)
- VIPAS39 (VPS33B interacting protein, apical-basolateral polarity regulator, spe-39 homolog)
- ARID4B (AT-rich interaction domain 4B)
- IDUA (alpha-L-iduronidase)
- ZNF512B (zinc finger protein 512B)
- MRPL15 (mitochondrial ribosomal protein L15)
- CTSL (cathepsin L)
- DNAH3 (dynein axonemal heavy chain 3)
- DHX38 (DEAH-box helicase 38)
- C9 (complement C9)

Down-regulated or lower (31):
- NAV2 (neuron navigator 2)
- CMA1 (chymase 1)
- PNOC (prepronociceptin)
- CDKN2D (cyclin dependent kinase inhibitor 2D)
- ESR1 (estrogen receptor 1)
- NR0B2 (nuclear receptor subfamily 0 group B member 2)
- AGRN (agrin)
- SEC61A2 (SEC61 translocon subunit alpha 2)
- ANXA2P1 (annexin A2 pseudogene 1)
- ACO2 (aconitase 2)
- NPR2 (natriuretic peptide receptor 2)
- KIR3DL1 (killer cell immunoglobulin like receptor, three Ig domains and long cytoplasmic tail 1)
- MLLT11 (MLLT11 transcription factor 7 cofactor)
- UBE2J1 (ubiquitin conjugating enzyme E2 J1)
- GNAI3 (G protein subunit alpha i3)
- ATP2B2 (ATPase plasma membrane Ca2+ transporting 2)
- ANXA2P2 (annexin A2 pseudogene 2)
- ABR (ABR activator of RhoGEF and GTPase)
- MAP4K5 (mitogen-activated protein kinase kinase kinase kinase 5)
- AGPAT4 (1-acylglycerol-3-phosphate O-acyltransferase 4)
- CPSF7 (cleavage and polyadenylation specific factor 7)
- IGF2R (insulin like growth factor 2 receptor)
- NR0B1 (nuclear receptor subfamily 0 group B member 1)
- ATG4A (autophagy related 4A cysteine peptidase)
- CDC42 (cell division cycle 42)
- SMARCA4 (SWI/SNF related BAF chromatin remodeling complex subunit ATPase 4)
- NR4A3 (nuclear receptor subfamily 4 group A member 3)
- NMRK1 (nicotinamide riboside kinase 1)
- CD7 (CD7 molecule)
- TRPM3 (transient receptor potential cation channel subfamily M member 3)
- GATA3 (GATA binding protein 3)
